# doxorubicin, EC50, 5 d 31703 human GSE6930 sample 3262

Organism: Homo sapiens
Source: Enrichr library Drug Perturbations from GEO
Set type: genes differentially expressed after treatment with a drug or compound
Resource: http://www.ncbi.nlm.nih.gov/geo/

Up-regulated or higher (189):
ACTN1, AKAP12, AMIGO2, ANXA1, ANXA2, ARHGAP29, ARL6IP1, ARMCX3, ARMCX6, ARPC5L, ATP1A1, ATP1B1, ATP1B3, ATP5F1E, ATP6V0D1, ATP6V0E1, ATP6V1G1, B2M, BLCAP, BRD2, BTG1, CALM2, CD63, CES1, CFL1,
CHST6, CKS1B, CKS2, CLDN5, CLTA, CRA, CTSL, CXCL8, DHCR24, DLK1, DNTTIP2, EEF1A1, EFNB2, FABP5, FAU, FKBP1A, FLNC, FTH1, FTH1P5, FTL, FUCA1, GLA, GNG11, GNL2, GOLT1B,
GPNMB, H2AC18, H2AC6, H2BC12, H2BC5, HDAC1, HEXB, HSPA8, IER3, ITM2A, JPT1, KPNA2, KRT18, KRT8, LAMP1, LBH, LITAF, LRRC47, LY96, MAFB, MAFF, MAP1LC3B, MEST, MIB1, MKNK2,
MMP1, MMP3, MMP9, MSX1, MT2A, MTCH1, MYL12B, MYL6, NCOA4, NOP53, NPC2, NPY, NTS, OAT, PABPC3, PEA15, PHLDA2, PKIG, PLK2, PNP, PODXL, POLR2L, PRDX1, PRNP, PSAP,
PSMD2, PTRH2, RAB13, RAB5IF, RBM15, RCN1, RGS10, RGS5, RND3, RPL12, RPL13A, RPL14, RPL18, RPL19, RPL21, RPL23A, RPL24, RPL27, RPL27A, RPL28, RPL32, RPL34, RPL37, RPL38, RPL39,
RPL5, RPL7, RPL8, RPL9, RPLP0, RPLP1, RPS11, RPS12, RPS15, RPS17, RPS18, RPS19, RPS2, RPS20, RPS21, RPS23, RPS24, RPS25, RPS26, RPS27, RPS27A, RPS28, RPS29, RPS3, RPS4X,
RPS5, RPSA, RRAGC, S100A10, S100P, SDCBP, SERPINE2, SHC1, SMG1P2, STX3, TAGLN2, TAX1BP3, TCEAL9, TFPI2, TIMP1, TMA7, TMSB10, TMSB4X, TPM1, TPM2, TPT1, TRIB1, TRIM8, TUBA1A, TUBA1B,
TUBA1C, TUBB6, UBA52, UBB, UPP1, UQCR11, UTS2, VIM, VOPP1, WASHC2A, WASHC2C, YBX1, YPEL5, ZNF280A

Down-regulated or lower (411):
SNRPB, TMED10, RNASEH2A, DHX15, HSPB1, NAE1, MELK, PSMG2, MRPL49, RARS1, ALDH2, VCP, FBN2, GTF2A2, PSMD1, HYOU1, CS, HNRNPA3, UCK2, NCKAP1, NIF3L1, TCEA1, NIPSNAP2, POLR3K, MLLT11,
UCP2, MPHOSPH6, MRPL39, ANP32B, HNRNPR, DYNC1I2, PSMA3, MMADHC, GCSH, PDHA1, EIF3C, NDUFB6, AARS1, GGCT, TBCB, ATP5PO, PFKP, PGM1, PSAT1, TUBG1, TIMCC, PAPOLA, NDUFS1, RAD23A, CBX1,
CYC1, CHCHD2, MTHFD1, FAM162A, RSL24D1, SLC39A14, TXNDC5, FAM171A1, HSD17B12, ETFA, IGFBP2, MAPK6, ATF4, EMG1, TALDO1, SLC25A5, ARF3, SF3A3, FDX1, ATP5F1C, KTN1, HNRNPK, TYMS, ADAR, RBMX,
NCOA6, NDUFAB1, ATP2A2, DDIT4, ITGB3BP, SRPRA, NDUFA9, VBP1, PCK2, PSMA5, CHPT1, DCXR, RPF1, IRAK1BP1, EIF3K, MRPL16, DCP2, NUP37, PSMD14, APEX1, CAPRIN1, ROBO1, CNOT7, SUCLG1, AHCY,
SRSF4, ESD, PPA1, PNN, ACAT2, SINHCAF, METTL5, RHOA, ACTR10, NDUFC1, NUDT11, SNRPF, COX6B1, PTTG1, RPA1, DDX39B, NUDT15, SRSF3, ATP5PD, PSMD6, IARS1, SRP9, GINS2, HAX1, UCHL1,
PTK2, DNM1L, PRMT1, CCT3, RBBP7, H3-3A, HPF1, DCTN6, BEX3, SCD, PSMC2, GMPS, PTGES3, UQCRQ, BANF1, LRRC8D, SSRP1, BRD7, PIR, HMGB2, COX7C, HIRA, UQCRFS1, CCT5, PLA2G4A,
GLG1, HSD17B4, PHB2, NELL2, TMSB15A, DYNLT3, GSTP1, HSD17B10, DDHD2, ASPM, EIF4B, MTX2, S100A11, UBE2E3, ATIC, HAT1, VRK1, YARS1, OLFML3, PCLAF, SHLD2, NDUFS2, GPX4, PSMC6, PCBP1,
MIF, VPS51, PSMD12, GNB1, ANKMY2, CBS, TRMT112, PNRC2, RBM39, ANP32E, ID3, TRMT5, XPOT, PFKM, TUFM, RDX, NDUFV2, RFC4, MORF4L1, SPCS1, MAGED1, PSMC1, DAPK1, DUT, ATP5F1A,
HMGA2, KDM1A, GABARAPL2, PDIA3, GSTO1, GPN1, KNTC1, MCM6, UQCRC1, DDX47, PRPS1, PDIA6, SMC4, PDHB, HIGD1A, SRSF9, THYN1, LAMTOR5, PBK, GARS1, C1QBP, PTPRK, NHP2, DYNLT1, PRKCB,
CDK14, UQCRB, NDUFA13, SSR1, FADS2, CACYBP, IMMT, DLGAP5, TAF10, PSMB4, RPL29, HMGN2, CAPNS1, GLO1, SNRPA, MAT2B, PSMD10, ZWINT, NDUFB4, ILF2, IDH1, HMGN3, PRDX3, CSRP2, NSMCE4A,
BNIP3, ACOT13, MRPS35, GSTA4, TCERG1, PRDX6, HNRNPA2B1, GOT2, MLH1, WDR12, SRSF2, PSMA1, COL1A2, ASNS, RPL3, GTF3A, ENTREP3, EIF4H, RRM1, ARHGEF6, IARS2, CSE1L, RHBDL2, GINS1, SOD1,
PCNA, CITED2, PSMB6, NTAQ1, AKR1A1, ADH5, HDHD5, HNRNPC, CDKN3, HSPA9, MRPL42, NRDC, XRCC5, DARS1, SNX3, PRIM1, MXRA7, POLR2G, GNPAT, LDHA, KYAT3, SARS1, PDGFC, CENPU, ARPC5,
SRI, ELAVL1, PDE1A, RPL10A, NKX2-2, GMNN, CEP55, ACAT1, CD99, SPCS2, EPRS1, SNRPD2, TPI1, CCNG1, SEC61G, MYH10, DLD, MACROH2A2, PSMB7, TOP2B, ATP5MC3, HSPD1, BASP1, HINT1, TUBB,
H4C3, MMD, DCTN2, CCT4, PSMA4, RAN, H1-10, SLC24A3, MRPL17, MDH1, PDCD6IP, EIF3E, MARS1, PPIB, JAK1, TMEM123, SLC38A2, APIP, EPB41L2, PARP2, POP5, DBI, HLTF, COCH, PHGDH,
EIF4EBP1, DCLRE1A, RPA3, SLC25A6, FKBP3, PSMA6, RPN2, MCM3, MATR3, BAG6, HSPE1, RPS16, IMPDH2, JTB, HSPA4, RTN3, MRPL3, FADS1, CLTC, POLR2I, EIF2S2, IPO5, COX8A, NSA2, PMPCB,
ATXN10, CCT2, NPY1R, ATP5PB, FNBP1, ERP29, SEPTIN7, HSPA1A, ECI2, PFN2, LTA4H, BUB1B, ATP5MC2, NAT10, RTRAF, PSMD7, PFN1, RUBCNL, TMEM106C, PHIP, PPP3CA, VDAC2, DDX1, ECM1, SAC3D1,
CDK2AP1, NME4, BTBD1, ENO2, RCN2, SHMT2, PPA2, CRYZ, HPRT1, YWHAE, IL1RAP

Study: GSE6930
